Set: CPC001 HCC515 6H-cp 93129 dihydrochloride-10.0
Species: Homo sapiens
Database: Enrichr library LINCS L1000 Chem Pert
Set type: genes differentially expressed after treatment with a drug or compound
Resource: https://clue.io/

Up-regulated or higher (49):
- IL27RA (interleukin 27 receptor subunit alpha)
- ABCA6 (ATP binding cassette subfamily A member 6)
- COPS8 (COP9 signalosome subunit 8)
- CDC42 (cell division cycle 42)
- FKBP4 (FKBP prolyl isomerase 4)
- PDIA5 (protein disulfide isomerase family A member 5)
- PSRC1 (proline and serine rich coiled-coil 1)
- CCHCR1 (coiled-coil alpha-helical rod protein 1)
- ALDH7A1 (aldehyde dehydrogenase 7 family member A1)
- KDM3A (lysine demethylase 3A)
- CHD4 (chromodomain helicase DNA binding protein 4)
- CCDC33 (coiled-coil domain containing 33)
- PRKAB1 (protein kinase AMP-activated non-catalytic subunit beta 1)
- DICER1 (dicer 1, ribonuclease III)
- PSMB5 (proteasome 20S subunit beta 5)
- ZNF132 (zinc finger protein 132)
- CBLB (Cbl proto-oncogene B)
- GNB5 (G protein subunit beta 5)
- ELK4 (ETS transcription factor ELK4)
- FASTKD5 (FASTK mitochondrial RNA regulator 5)
- CXXC1 (CXXC finger protein 1)
- AHR (aryl hydrocarbon receptor)
- C6orf15 (chromosome 6 open reading frame 15)
- DKFZP434A062 (uncharacterized LOC26102)
- NR3C1 (nuclear receptor subfamily 3 group C member 1)
- ATF4 (activating transcription factor 4)
- BTN3A2 (butyrophilin subfamily 3 member A2)
- ZKSCAN5 (zinc finger with KRAB and SCAN domains 5)
- DCUN1D4 (defective in cullin neddylation 1 domain containing 4)
- TAOK2 (TAO kinase 2)
- AKAP13 (A-kinase anchoring protein 13)
- HTR3A (5-hydroxytryptamine receptor 3A)
- CCDC40 (coiled-coil domain 40 molecular ruler complex subunit)
- CMAS (cytidine monophosphate N-acetylneuraminic acid synthetase)
- CCDC25 (coiled-coil domain containing 25)
- DPT (dermatopontin)
- CXCL2 (C-X-C motif chemokine ligand 2)
- ZW10 (zw10 kinetochore protein)
- TM4SF1 (transmembrane 4 L six family member 1)
- BIRC3 (baculoviral IAP repeat containing 3)
- DSP (desmoplakin)
- CARTPT (CART prepropeptide)
- CTRB2 (chymotrypsinogen B2)
- CALD1 (caldesmon 1)
- ADAM28 (ADAM metallopeptidase domain 28)
- ZNF862 (zinc finger protein 862)
- CHRDL1 (chordin like 1)
- AIPL1 (AIP like 1 HSP90 co-chaperone)
- ZRSR2 (zinc finger CCCH-type, RNA binding motif and serine/arginine rich 2)

Down-regulated or lower (73):
- KXD1 (KxDL motif containing 1)
- FBXO7 (F-box protein 7)
- CLIP1 (CAP-Gly domain containing linker protein 1)
- OR10J1 (olfactory receptor family 10 subfamily J member 1)
- RFC2 (replication factor C subunit 2)
- EPS8 (EGFR pathway substrate 8, signaling adaptor)
- ALPG (alkaline phosphatase, germ cell)
- ZMIZ1 (zinc finger MIZ-type containing 1)
- AOAH (acyloxyacyl hydrolase)
- IGFBP6 (insulin like growth factor binding protein 6)
- KCNK5 (potassium two pore domain channel subfamily K member 5)
- TP53BP1 (tumor protein p53 binding protein 1)
- CAD (carbamoyl-phosphate synthetase 2, aspartate transcarbamylase, and dihydroorotase)
- PNLIPRP2 (pancreatic lipase related protein 2 (gene/pseudogene))
- ST3GAL6 (ST3 beta-galactoside alpha-2,3-sialyltransferase 6)
- CTBP2 (C-terminal binding protein 2)
- CACNB1 (calcium voltage-gated channel auxiliary subunit beta 1)
- DDX4 (DEAD-box helicase 4)
- CEP68 (centrosomal protein 68)
- CEACAM5 (CEA cell adhesion molecule 5)
- CRTC3 (CREB regulated transcription coactivator 3)
- LIG3 (DNA ligase 3)
- CCL17 (C-C motif chemokine ligand 17)
- EYA2 (EYA transcriptional coactivator and phosphatase 2)
- NOLC1 (nucleolar and coiled-body phosphoprotein 1)
- EPS8L1 (EPS8 signaling adaptor L1)
- KHDRBS3 (KH RNA binding domain containing, signal transduction associated 3)
- ZNF148 (zinc finger protein 148)
- ARHGAP35 (Rho GTPase activating protein 35)
- ENSA (endosulfine alpha)
- ARIH2 (ariadne RBR E3 ubiquitin protein ligase 2)
- NPBWR2 (neuropeptides B and W receptor 2)
- EPRS1 (glutamyl-prolyl-tRNA synthetase 1)
- DTX3 (deltex E3 ubiquitin ligase 3)
- DENR (density regulated re-initiation and release factor)
- PRY (PTPN13 like Y-linked)
- NVL (nuclear VCP like)
- CPS1 (carbamoyl-phosphate synthase 1)
- PAN2 (poly(A) specific ribonuclease subunit PAN2)
- FGA (fibrinogen alpha chain)
- EPS8L2 (EPS8 signaling adaptor L2)
- CACYBP (calcyclin binding protein)
- KAT7 (lysine acetyltransferase 7)
- MIA2 (MIA SH3 domain ER export factor 2)
- ADRB2 (adrenoceptor beta 2)
- ZNF33B (zinc finger protein 33B)
- CAPN6 (calpain 6)
- AMPD2 (adenosine monophosphate deaminase 2)
- ACYP2 (acylphosphatase 2)
- NR2F6 (nuclear receptor subfamily 2 group F member 6)
- PSMD2 (proteasome 26S subunit ubiquitin receptor, non-ATPase 2)
- PMPCA (peptidase, mitochondrial processing subunit alpha)
- SMARCA5 (SNF2 related chromatin remodeling ATPase 5)
- ASMTL (acetylserotonin O-methyltransferase like)
- FPR3 (formyl peptide receptor 3)
- ATP5MG (ATP synthase membrane subunit g)
- EDNRA (endothelin receptor type A)
- CGREF1 (cell growth regulator with EF-hand domain 1)
- DHDDS (dehydrodolichyl diphosphate synthase subunit)
- CLU (clusterin)
- CLCNKB (chloride voltage-gated channel Kb)
- HSD17B12 (hydroxysteroid 17-beta dehydrogenase 12)
- DHRS2 (dehydrogenase/reductase 2)
- HDLBP (high density lipoprotein binding protein)
- MBNL1 (muscleblind like splicing regulator 1)
- COQ8A (coenzyme Q8A)
- SERPINA6 (serpin family A member 6)
- CHRNB1 (cholinergic receptor nicotinic beta 1 subunit)
- STUM (stum, mechanosensory transduction mediator homolog)
- GATA3 (GATA binding protein 3)
- ATRX (ATRX chromatin remodeler)
- ABCC6 (ATP binding cassette subfamily C member 6)
- C6orf62 (chromosome 6 open reading frame 62)
